Organism: Homo sapiens
Source: Harmonizome dataset Carcinogenome Chemical Perturbation Carcinogenicity Signatures
Set type: small molecule perturbation
Association: gene-small molecule perturbation associations by differential expression of gene following small molecule perturbation
Measurement: gene expression by L1000 assay

Increased expression (41):
HERC6, STIMATE, INPP4B, NUDT9, P4HTM, PPARG, CIAO3, PLS1, CXCR4, KCNK1, RRAGA, PRKCH, IFIT1, IKBKE, MAP7, TIAM1, KDM5A, OASL, OAS2, TBXA2R, LPAR2, RIGI, IFIT3, DDX60, RSAD2,
KIF20A, OAS1, JADE2, DCP1A, ISG15, MX1, IFI6, OAS3, ADAT1, ZNF589, TRIM13, HERC5, IFI44L, CDCA4, PIWIL2, EVPL

Decreased expression (17):
- HERPUD1 (homocysteine inducible ER protein with ubiquitin like domain 1)
- LDHD (lactate dehydrogenase D)
- DHRS7 (dehydrogenase/reductase 7)
- IARS2 (isoleucyl-tRNA synthetase 2, mitochondrial)
- ZNF586 (zinc finger protein 586)
- ST6GALNAC2 (ST6 N-acetylgalactosaminide alpha-2,6-sialyltransferase 2)
- GNAS (GNAS complex locus)
- DNAJB6 (DnaJ heat shock protein family (Hsp40) member B6)
- MAPK13 (mitogen-activated protein kinase 13)
- SCAND1 (SCAN domain containing 1)
- CD63 (CD63 molecule)
- RBM15B (RNA binding motif protein 15B)
- DDX3Y (DEAD-box helicase 3 Y-linked)
- RBM6 (RNA binding motif protein 6)
- CASP7 (caspase 7)
- ACAA1 (acetyl-CoA acyltransferase 1)
- SERPINA5 (serpin family A member 5)

Gene list: CRCGN008_HEPG2_24H:J22
monoethylhexylphthalate 5.0 um perturbation at 24 h in HEPG2 (Carcinogenome)
